Organism: Homo sapiens
Source: Harmonizome dataset LINCS L1000 CMAP Chemical Perturbation Consensus Signatures
Set type: small molecule perturbation
Association: gene-small molecule associations by differential expression of gene following small molecule perturbation
Measurement: gene expression by L1000 assay

Increased expression (15):
QRSL1 MTPAP PPID ZNF271P PKIG DNM1L COG7 PEG3 ZMYM5 PPP1R13B TDRD3 UBE2G2 LRPPRC CCNB1IP1 DPH5

Decreased expression (19):
CASP10, SNAP25, SLC6A2, H2BC12, PLAU, CSGALNACT1, SPOCK1, TGFBI, POTEKP, MVP, H2BC9, ALCAM, KIR2DL1, RPS6KA1, CTNND2, ADGRG1, H2AC6, OSBPL10, PLA2G2D

Gene set: repsox
